Gene set: Fluvastatin-5 mg/kg in Corn Oil-Rat-Liver-1d
Species: Rattus norvegicus
Database: Enrichr library DrugMatrix
Set type: genes differentially expressed in rat or human cells and tissues after a compound
Resource: https://ntp.niehs.nih.gov/drugmatrix/

Up-regulated or higher (327):
A2m, Abcc2, Acaa2, Acadm, Acadvl, Acat1, Acly, Acox2, Acsm2, Adamts1, Adi1, Adipor2, Alb, Anpep, Apcs, Apoa1, Apoa5, Apoe, Arpin, Atf3, Atg101, Atp1b1, Atp5mc1, Atp5mc3, Atp5pb,
Atp5po, Atp6v0b, Baat, Babam2, Bcas2, Bkgd, Bola1, Btf3, Btg2, Bzw1, C18h18orf32, C1qbp, C5h1orf210, C5l1, Cavin3, Ccdc12, Ccs, Cd63, Cdc42, Cdo1, Ces1e, Chkb, Churc1, Cideb, Cisd1,
Clk4, Cnpy3, Col4a1, Commd6, Comt, Cops9, Cox14, Cpb2, Cpn1, Cpq, Creg1, Crem, Csad, Csde1, Csrp1, Cth, Cuta, Cyp7a1, Dctpp1, Dcxr, Ddc, Ddx6, Depp1, Dnajb9, Dram2,
Dus1l, Dusp11, Ebp, Eef1b2, Egfr, Eif2s1, Eif2s2, Emc3, Enpp2, Ephx1, Fabp7, Fads1, Fads2, Fahd1, Fam98a, Farsb, Fasn, Fcna, Fetub, Fh, Fkbp11, Fmo1, Fmo5, Ftcd, G6pc1,
Gadd45a, Gamt, Gars1, Gc, Gchfr, Gckr, Glul, Glyatl2, Gne, Gnmt, Golga7, Gpx3, Gpx8, Grpel1, Gsr, Gsta2, Gsta3, Gys2, H1f0, Hacl1, Hadh, Hcfc1r1, Herpud1, Hhex, Hmgcr,
Hmgn3, Hoga1, Hrg, Hsbp1, HSD3B, Hspa5, Hspa8, Hspb8, Hspe1, Icam1, Idi1, Insig2, Ipo7, Itih3, Itih4, Kgd4, Klf6, Pnp, Klkb1, Kynu, Lamtor1, Lamtor4, Lcn2, Ldha, Ldhd,
Lman1, LOC690257, Lrp11, Lrpap1, Lss, Lurap1l, Lyve1, Mbl1, Mcee, Micos10, Mrfap1, Mrpl16, Mrpl17, Mrpl18, Mrpl27, Mrpl41, Mrpl45, Mrpl53, Mrps24, Mrps25, Mrps33, Mrps35, Msmo1, Msrb1, Mtch2,
Mterf4, Mvd, Mvk, Ndufa3, Ndufa5, Ndufb10, Ndufb11, Ndufb5, Ndufb7, Ndufb8, Ndufs2, Nedd8, Nipsnap1, Nme2, Nme3, Npc2, Npm1, Nrep, Nupr1, Orm1, P4hb, Pabir1, Park7, Pbld1, Pccb,
Pck1, Pdia5, Pemt, Pfdn1, Pfdn5, Pgam1, Pgk1, Phpt1, Pigr, Plac8, Plg, Plpp2, Pmvk, Pnrc1, Pold4, Pole4, Polr2g, Polr2i, Ppa1, Ppp2r1b, Prph, Psma2, Psma4, Psma6, Psmb10,
Psmb3, Psmb7, Psmb9, Psmc5, Psmd13, Psmd3, Psmd4, Psmd6, Psmd9, Psme1, Rab38, Rab5if, Ran, Rbis, Rcbtb2, Rcl1, Rdh11, Rdh7, Rexo2, RGD1564906, RGD1565157, Rida, Rnase4, Rnd2, Rnls,
Rpl23, Rpl39, Rps10, Rps11, Rps15, Rps19, Rraga, Sar1b, Sc5d, Scp2, Sdhb, Sec11a, Selenbp1, Selenop, Selenow, Serpina3c, Serpind1, Slc22a1, Slc22a18, Slc22a7, Slc25a25, Slc2a2, Slc37a4, Slc39a8, Slc6a13,
Snw1, Snx3, Sod1, Spcs3, Spp2, Ssna1, St3gal6, Stap2, Stbd1, Sub1, Sult1e1, Tarbp2, Tbca, Timm10, Timm13, Timm17b, Timm23, Tm4sf4, Tmed9, Tmem14c, Tmem205, Tmem256, Tnfrsf9, Tnfsf12, Tprg1l,
Tpt1, Tram1, Trappc6a, Trir, Tsc22d1, Tsku, Ttc1, Tubb4b, Txn1, Txndc15, Tyrobp, Ube2v2, Ubl4a, Ubxn6, Ugdh, Upb1, Urah, Usf2, Usp5, Uxt, Vdac2, Vmp1, Vps25, Vps29, Wdr83os,
Ypel3, Ywhah

Down-regulated or lower (273):
Aadat, Abcb11, Abcb6, Abcc6, Abhd14b, Abi1, Abtb2, Acaa1b, Acadl, Acads, Acox1, Acp2, Acsl1, Acsl4, Adh1c, Adtrp, Aif1, Akap4, Akr1a1, Akr1c14, Akr1d1, Akr7a3, Aldh3a2, Aldh6a1, Amfr,
Anapc5, Ang, Ankrd13c, Apoa2, Apoc1, Arf5, As3mt, Asic3, Atp5f1a, Atp5mc2, Avpr1a, Azgp1, C17h6orf62-ps1, C1qb, C1qc, C2, C3, C4bpa, C4bpb, C9, Ca3, Canx, Capn15, Ccl6, Cd14,
Cd302, Cd36, Cd74, Cdc50a, Cebpa, Ces1c, CES5, Cfi, Clu, Cmpk1, Cmtr1, Copb2, Cox5a, Crot, Cxxc5, Cyb5a, Cycs, Cyp1a2, Cyp2a2, Cyp2c11, Cyp2c6, Cyp2e1, Cyp2f4, Cyp3a18, Cyp3a23-3a1,
Cyp4f6, Cyp51, Dapk1, Ddx1, Decr1, Dgat2, Dmgdh, Dnase1l3, Dnpep, Dpyd, Dusp2, Ece1, Echdc2, Echs1, Eci3, Eef2, Ehhadh, Ei24, Eif4a1, Eif4g2, Eif5b-ps1, Emc10, Enpep, Ephx2, Erp29,
Etfb, F10, Faap24, Fabp1, Fbxw5, Fgb, Flna, Foxa3, G0s2, Gabarap, Gbe1, Gclc, Gdi2, Ghdc, Gk, Glod5, Gspt1, Gstm1, Gstt3, Gucy1b2, Haao, Hal, Hao2, Hmga2, Hmgcs1,
Hp, Hsd17b10, Hsd17b6, Hsd3b7, Id3, Il1rap, Inhbe, Itm2c, Katnbl1, Kcna2, Kdelr1, Kdelr2, Khk, Lamp2, Ldhal1, Ldlr, LOC100125365, LOC120101643, Lrp1, Ltap1, Maob, Map2k5, Mat1a, Mdh2, Mfn2,
Mgmt, Mif, Mlycd, Mpc1, Mrpl15, Mrpl9, Mtarc1, Mtarc2, Mtor, Myh9, Napa, Nedd4, Nipsnap3a, Nit1, Nit2, Nlgn2, Nomo1, Nqo1, Nsdhl, Os9, Osbpl9, Osgin1, Otc, Pah, Pdia3,
Pdia4, Pecr, Peli1, Perp, Pgap6, Pgrmc1, Pitpnb, Pon1, Popdc2, Ppp1r3c, Prdx1, Prdx4, Prelid1, Prkd3, Prodh2, Psmc2, Psme4, Pts, Pxmp2, Rab29, Rack1, Rbks, Rbm8a, Rbp1, RGD1561181,
RGD1565889, Rnaset2, Rnf10, Rnf130, Rpl10, Rpl10a, Rpl12, Rpl32, Rpl6, Rps20, Rps3a, Rps6, Rpsa, Rrp7a, RT1-Da, Scarb1, Sdc2, Sdf4, Sec23b, Selenof, Sephs2, Serpina10, Serpina11, Serpina3m, Serpina3n,
Serping1, Serpini2, Shmt2, Slc19a2, Slc25a3, Slc27a2, Slc38a3, Slc40a1, Slco1a1, Slpi, Smad5, Smpd1, Sptbn1, Sqor, Srd5a1, Srsf11, Ssr3, Stac3, Stard10, Sult1a1, Sult2a1, Swi5, Sypl1, Tacr1, Tbce,
Tln2, Tm9sf2, Tmed10, Tmed7, Tmem176a, Tnf, Tollip, Trappc2l, Tst, Tuba1b, Ube2b, Ubl3, UGT1A6, Ugt2b15, Uqcrc2, Urod, Vdac3, Vps51, Vtn, Wsb2, Xylb, Ythdf3, Zfp36l1
